Silenced gene: PGAM4
Species: Homo sapiens
Database: CM4AI KOLF21J CRISPRi Gene Perturbation Atlas, Harmonizome

Up-regulated genes (194):
ABCA13, ABCC11, ACOT12, ACTC1, ACTL8, ADAP2, ADRA1A, ALPG, ANGPTL3, ANKRD55, ASAH1, ASCL3, ASIC4, ATOH1, BLNK, BRDT, BTC, BTN1A1, C11orf16, C1orf162, CAPZA1, CARD9, CASP4, CBX3, CD72,
CEP295NL, CITED1, CLEC19A, CLPTM1L, CMTM5, CNTNAP2, CPA1, CPLX3, CPSF4L, CPZ, CTSS, CTXND2, CWH43, CX3CR1, CYP26B1, CYP51A1, DAB1, DAND5, DBH, DLL4, DLX3, DNAAF8, DPP10, DSG1, DUSP10,
DUXB, ECM1, EN2, ERVW-1, EXOC3L4, FAM181B, FAM3D, FARSA, FBXO22, FCGBP, FOLR3, FUZ, GAD2, GAL3ST2, GCKR, GCNT7, GFAP, GFRAL, GGA1, GJD2, GLRA3, GLYATL3, GNAT3, GNRH2, GNRHR,
GPR150, GPR37L1, GSDMA, H1-0, HCRTR2, HOXB7, HPGDS, HSPA6, HTR1B, IFI44L, IL9R, INPP5A, ISL1, KCNG4, KCNK3, KLHL35, LAX1, LBX2, LCP1, LDHD, LIF, LIN28B, LRP11, LRRC36, LY6G5C,
LY6L, MAP2K5, MBP, MFSD6L, MMADHC, MNX1, MPPED1, MS4A15, MTFR1, MTPAP, MYH7B, NANOGNB, NECAP2, NEUROG3, NME1, NR1H3, NT5C2, NUGGC, NWD1, OLAH, OPRM1, OR10A4, OR52E4, OR52E6, OR7C1,
OTC, P2RY2, PANO1, PAWR, PAX3, PCDHGC4, PDC, PDZRN4, PFN4, PGM5, PLAAT4, PNLIPRP2, PNMA5, PPP1R3A, PRDM9, PRSS22, PRSS38, PSG2, PTPRC, RAX, RBBP8NL, RGS11, RGS4, RLN2, RNF44,
ROPN1L, RPAP2, RSRP1, RTL5, S100A5, SCGB1A1, SCRT2, SERINC5, SERPINA12, SERPINB2, SEZ6L, SFXN3, SH2D6, SHCBP1L, SIGLEC9, SLC17A8, SLC6A18, SPTBN5, ST6GALNAC6, STRC, STYK1, SULT6B1, SYT5, TAS1R2, TBC1D10C,
TCP11X2, TGM7, TMEM204, TMEM217, TMEM270, TNFRSF19, TNFSF18, TPH1, TSPYL5, TSSK4, TULP1, VSTM2B, VSX2, VWA3B, ZMYND10, ZNF366, ZNF541, ZNF575, ZNF597
